Organism: Homo sapiens
Source: Enrichr library LINCS L1000 Chem Pert
Set type: genes differentially expressed after treatment with a drug or compound
Resource: https://clue.io/

Up-regulated or higher (38):
METTL4, HLF, HOMER2, EP300, MBNL1, DMAC2L, HEBP1, CD40, LOC100170939, B3GALT1, ERGIC3, ABAT, LYRM1, SH3BP5, FAM149B1, CAPZA2, PMM2, ALDOB, MAP2K4, TSPAN3, CMKLR1, POLD4, HLTF, CLN3, PTK2B,
APOE, ASF1A, SYNGR3, ICAM3, VIPAS39, CD81, GAS2, KCND3, NOC2L, ANKRD12, ABCA1, RPAP1, BNC2

Down-regulated or lower (14):
CCDC33, CCDC40, TMCO1, CRYZ, CHCHD7, CTTN, CLDN18, COPB2, DYRK1B, ZNF821, H4C4, AURKA, NUP188, DCP1A

Gene set: CPC006 HT29 6H-pifithrin- ?-10.0
